Organism: Homo sapiens
Source: Harmonizome dataset LINCS L1000 CMAP Chemical Perturbation Consensus Signatures
Set type: small molecule perturbation
Association: gene-small molecule associations by differential expression of gene following small molecule perturbation
Measurement: gene expression by L1000 assay

Increased expression (183):
PPP1CB, SEC23A, ADH5, TMX1, METAP1, IRS1, CRYZ, TMEM106B, DMAC2L, RMDN1, HADHA, HPS5, RBM3, PGAP1, NUDT6, TAF2, PSMC6, LSM6, SLC25A32, COQ3, ZC2HC1A, AGGF1, RDH11, MICU2, UBA3,
DCPH1, MTCL2, NTAQ1, MAD2L1, PIK3C2A, EFNB3, CETN3, CAPZA1, FZD6, LALBA, EIF2B2, AHR, NCALD, ARFIP1, CYP3A5, ZNF200, UEVLD, CCT6A, PDCD10, WARS2, C1GALT1C1, CAT, COMMD8, AMIGO2, CCT6B,
NIPSNAP2, PSMA2, SPTSSA, TRAPPC13, SMCP, LYRM1, AKAP11, LACTB2, TMBIM4, MRPS31, VCPKMT, SEMA3C, MAGEH1, CBX3, ATP5PB, PTGER4, ROPN1B, SERPINA5, PKLR, ERGIC2, ZFAND1, PDHA2, PCNA, ASCC3, CASP8,
ERH, FCN3, SERPINB13, TIMM9, ATR, PPA2, KLHDC2, ACSBG2, PBK, MID1, MCTS1, C1D, ROBO1, HIGD1A, SUCLG2, USP14, RB1, PRPS2, FBXO22, TIMM17A, NUP37, TAS2R13, RAB8B, LAMC2, PRKAG1,
PACS1, MTDH, TBXAS1, ARHGEF3, CCNH, ZNF226, ZFHX3, GAPDHS, SKIC3, ELF5, RTRAF, APPBP2, CD58, TIA1, GPSM2, HS2ST1, KCNK1, CHD9, DPY19L4, SUCLA2, HOXA10, ANAPC10, MGAT2, PANK2, PRKD1,
SRP9, GNPTAB, CAPZA2, GTF3C5, C5orf15, SCAF11, HNRNPR, RECQL, ARMC1, SNAP23, OR51E2, SAR1B, CD46, CYTH3, YEATS4, CRIPT, CBR1, EPS8, ASF1A, CAND1, TP53I3, PRKAR1A, FAAP24, NEMF, ZMAT3,
PCDHB6, ARF6, PPIP5K2, RAP1B, SOHLH2, FASTKD3, RCBTB1, POGLUT2, SMAD6, SMCHD1, IRF2, RFK, PTGIS, TMEM50A, NRTN, PDE9A, GRIK2, PMPCB, ANXA4, NUP42, PTPRU, CSNK1G1, MAP2, PLXNC1, PRND,
EPS15, SGCE, MPZL2, RGS20, CKAP2, GOLPH3, SLC30A9, GAS1

Decreased expression (187):
LPAR2, AZU1, PRG2, RNASE3, IGHMBP2, XKR8, CTSG, ABL1, CCDC93, MAP2K5, UBA52, UPF1, MS4A3, KLF8, MYL4, GAL, CER1, IL1RAPL1, ZNF335, ANKRD49, ATP13A1, RNF10, HSPB1, PDK2, RNASE2,
BLVRB, CYP26A1, MARS1, MTMR14, SLC9A1, CDKL5, PLAUR, MPO, TRAF3IP3, TMEM184B, S100A14, EI24, FAM117A, PPP6R3, VWA5A, TMEM147, ARL2, ACP6, PADI4, GGA1, COX8A, GPBP1L1, RGS16, POLDIP3, LTF,
TOP3B, MYOG, ADGRG3, EIF3L, RECQL4, FAM193B, CLC, ILF3, MFN2, ASIC3, INPP5J, CD5L, TSC1, BIN2, SEC14L5, ARHGAP22, SFI1, CASC3, RELB, UBR4, UBE3C, EIF4EBP1, GRWD1, CLK3, TFIP11,
GAS6, PLEKHM2, ZNF253, CORO7, RUSC1, RGS4, EPS15L1, TADA3, HBS1L, MAGIX, EGOT, ZC3HAV1, CEACAM8, LIN28A, HDGF, LZTR1, SLC1A1, PLEKHB1, NPLOC4, POLR2L, CBX7, SNU13, AKAP8L, SLC39A14, DGKE,
CYLD, LY9, BPI, ZNF384, ANO10, RIGI, HIC2, FOXH1, EZH1, LASP1, IPO13, POLE, PANX1, TRAF2, NOP2, OLFML2A, SLC2A3, PRTN3, PPP4R2, LDAF1, RANGAP1, MAST2, ELANE, JOSD1, MYL7,
HIVEP3, SLC7A5, ASCL3, MS4A2, MMP8, MAP2K3, BANP, SERHL2, FICD, NOC2L, SRF, SAFB2, DUSP3, SCN4A, CTNNBL1, CHST8, HGS, RAF1, RTN3, LGALS8, SUPT5H, PCSK7, LCK, LRAT, ELL,
CD68, EPX, ZNF202, NFKB1, ZNF408, FCGRT, CHMP7, MBNL3, CRKL, OTUB1, ZBTB7C, L1TD1, ABI3BP, CARS1, RNF123, ARCN1, ANKRD13C-DT, SLC15A3, UBA1, SLC16A2, INTS11, ARVCF, SIK3, PTOV1, CEP104,
KDM4C, FLT3, THNSL2, CRELD2, UFC1, PLVAP, ITM2C, H2BC14, NUCLEOLIN, ZIC3, KLHL21, CNP

Gene list: BRD-K97393725
